Organism: Mus musculus
Source: Enrichr library RNAseq Automatic GEO Signatures Mouse
Set type: genes differentially expressed between conditions of a GEO RNA-seq study

Up-regulated or higher (250):
Serpine1, Kif21b, Kank2, Sltm, Tmem132a, Slc25a37, Map3k9, Phldb1, Baz1a, Samd4b, Arhgef12, Ski, Gna13, Klhl24, Mvb12b, Hipk2, Zfp652, Foxn3, Zdhhc18, Akt3, Hivep1, Rab11fip1, Zc3h12c, Nhlrc2, Top2a,
Celf1, Sema4d, Notch2, Mex3c, Nufip2, Ccdc88b, Atp2b4, Ccdc34, Fosl2, Nfix, Fnbp1l, Samd8, Sesn2, Arhgap21, Dennd4a, Akap8l, Sin3a, Xpo1, Pik3r1, Gan, Nfat5, Kmt2d, Med1, Pten, Ino80d,
N4bp1, Dpysl2, Bmpr2, Samd1, Rara, Setd1b, Nfe2l1, Gls, Heca, Kcna3, Arl4c, Spaca6, Mier1, Bcor, Mki67, Hp, Cdk15, Rbbp6, Stk40, Zbtb7a, Dst, Srcap, C3, Plcb3, Brd4,
Sos1, Spen, Setx, Brd3, Itga5, Rarg, Pdzd8, Zcchc24, Mib1, Mtcl2, Fkbp5, Il4ra, Rere, Usp22, Fubp1, Ppp1r12b, Nfatc3, Nrip1, Nsd1, Map3k5, Tmco4, Bltp3a, Slc7a5, Wasf2, Pmepa1,
Triobp, Slc16a6, Slc41a1, Lnpep, Gmip, Zbtb37, Hspa4l, Stk10, Ets2, Stat3, Evi5, Tmem131l, Gsk3b, Abhd2, H6pd, GM10800, Sfxn3, Tent4b, Fmnl1, Tshz1, Ankrd11, Gatad2b, GM10801, Zfp609, GM21738,
Tnrc6c, Rora, Trib3, Kpna4, Tlr2, Usf3, Ssh1, Tnpo1, Crebbp, Syne3, Rc3h1, Zfhx3, Rest, Wipi1, Zbed3, Tanc2, Stim2, Tmx4, Tef, Mob1b, Lrrfip1, Zfyve9, Spata13, Dbp, Atxn1,
Nipbl, Pdlim7, Atf7, Akap13, Odf2, Arhgap31, Csnk1g1, Rock2, Lamc1, Nin, Ncoa6, Zc3h11a, Traf3, Ubn2, Itgav, Ssh2, Ncoa1, Nedd9, Baz2a, Ccdc6, Khsrp, Acp3, Pou2f2, Nr1d1, Adrb2,
Ptprj, Rbm33, Mob3b, Atxn1l, Ipo7, Bptf, Jmy, Irf2bp2, Cfb, H2-Q6, Gm43498, Tnrc18, Tle1, Luzp1, Ncor2, C1galt1, Hipk3, Zfp318, Safb2, Pgm2l1, Espl1, Skil, Lats1, Mllt6, Plec,
Pogk, Foxp4, Nfic, Slc7a1, Hmgb2, Ypel2, Pag1, Trim65, Tnfrsf21, Elk4, Rbm15, Cpsf6, Tnrc6a, Msl1, Tnrc6b, Bst1, Prrc2a, Dip2b, Slc38a2, Ripor1, Rc3h2, Alpk1, Sntb2, Oga, Sdc4,
Wwc2, Rgs17, Slc7a11, Rlim, Taok1, Mgat4a, Elf4, Kremen1, Mfsd6, Zbtb44, GM10721, H2-Q7, Marco, Chd7, Sowahc, Golgb1, Furin, Klf13, Hipk1, Macf1, Arid1a, Brd10, Sp1, Gsr, Cflar

Down-regulated or lower (250):
Lgals9, Apoe, Ccl24, Lgals3, Jpt1, Aplp2, Rpl8, Tk2, Cd9, Clec7a, Irf7, Rpl13, Cpa3, Hyal1, Slc7a2, Cers2, Rhoh, Prmt7, Rplp0, Mx1, Glb1, Lyz2, Arhgap10, Bsn, Eif3k,
Cdk4, Rgs18, Ifit3, Cfl1, Eif5a, Myo1e, Tmem65, Lgmn, Card11, H2bc4, Ctsd, Anxa2, Rasgrp3, Dnmt3a, Cd36, Copz1, Dhps, Lgals1, Sesn1, B3galnt1, Tpcn2, Dio2, Mrc1, Tubb6, Sulf2,
Hsbp1, Fgfr1, Psat1, Abhd12, Rpl9, Ly86, F7, Dhx9, Trem2, C4b, Oas1a, Cd200, Ccl7, Lpl, Eps8, Rhoc, Rps15a, Wfs1, Wfdc17, Parvg, Get3, Lrrc32, H1f2, Gask1b, Psmb4,
Mdh2, Chst11, Nat9, Aph1c, Lamtor1, Cd200r4, Rpn2, Nes, Evl, Vsig4, Pdpn, Wsb2, Qdpr, Atp6v1b2, Dhrs9, C1qb, Lrrc27, Slamf8, Slco2b1, Hk3, Ergic1, Gla, St6gal1, Spp1, Abcg3,
Tfrc, Cma1, Evi2a, Ccl9, Mfge8, Mpeg1, Htra2, Epas1, Arpc5, Rpl22, Tns3, Adam8, Lat2, Pde7b, Actg1, Ap1b1, Amz1, Hsd17b12, Tnfrsf13b, Ctsl, Akr1a1, Pld3, Ms4a6b, Anxa1, Rab3il1,
Grb2, Tmem154, Agl, H2-T23, Cbr2, Gpnmb, F3, Akr1b1, Amdhd2, Ms4a6d, Gadd45b, Mmp13, Rpl28-ps1, Rps4x, Anxa4, Litaf, Usp18, Cdk18, Cd109, Rps6ka2, Lpxn, Snx5, Myl12a, Colec12, Tpsb2,
Lima1, Slc27a1, Sdf2l1, Sdhb, Slc40a1, Selenof, Cd24a, Fabp4, Gas6, Ttyh2, Kdr, C1qc, Cd200r1, Slfn1, Ctnnb1, Eif4e, Gm20056, Plk2, Cotl1, Arhgap6, Rgs1, Tagln2, Sdc1, Ctsa, Pltp,
Gusb, Igf1, Ldha, Tmem106a, Actn1, Atp6v0d2, Hacd4, Ctsk, Scly, Tuba1b, Trim29, St6galnac4, Atp6v0a1, Slc37a2, Syngr1, Ephx1, Itgax, Eef1g, Pparg, Ifit3b, Rgl1, C1qa, Axl, Nkiras2, Rps5,
Plau, H3f3b, Plxdc1, Fcna, Mamdc2, Ccr5, Arhgap19, Gramd1b, Adss1, Ptgis, Tnfsfm13, Il1rn, Snap47, Mfsd11, Capza1, Gm28437, Atp6v1c1, Eif4a-ps4, Ddhd1, Adcy3, Igf2bp2, Vat1, Lrp12, Gm29094, Qpct,
Gprc5b, Nek6, Galns, Clec10a, Selenop, Bcl2l1, Pdia6, Fcgr1, Il7r, Ifi27l2a, Pdia3, Ppia, Siglec1, Ccl2, Fabp5, Bcar3, GM20390, Tpm1, Bhlhe40, Trf, Arhgap25, Mrpl17, Mmp12, Sdcbp, Npc2

Gene set: Mettl14 Bone Marrow-Derived Bmdm GSE153512 1
Study: GSE153512
